PF-06260933_CHP-212
Homo sapiens, Harmonizome dataset Tahoe Therapeutics Tahoe 100M Perturbation Atlas

PF-06260933 perturbation in CHP-212 cell line (Tahoe Therapeutics)

Set type: drug perturbation
Association: gene-drug perturbation associations by differential expression of gene following drug perturbation
Measurement: gene expression by RNA-seq

Increased expression (100):
- LSAMP (limbic system associated membrane protein)
- GBE1 (1,4-alpha-glucan branching enzyme 1)
- TLE4 (TLE family member 4, transcriptional corepressor)
- LGR5 (leucine rich repeat containing G protein-coupled receptor 5)
- FMN1 (formin 1)
- PLAT (plasminogen activator, tissue type)
- TRIO (trio Rho guanine nucleotide exchange factor)
- DSCAM (DS cell adhesion molecule)
- ITPRID2 (ITPR interacting domain containing 2)
- CDH10 (cadherin 10)
- ZBTB20 (zinc finger and BTB domain containing 20)
- DST (dystonin)
- CD55 (CD55 molecule (Cromer blood group))
- SOS1 (SOS Ras/Rac guanine nucleotide exchange factor 1)
- GULP1 (GULP PTB domain containing engulfment adaptor 1)
- SCN9A (sodium voltage-gated channel alpha subunit 9)
- ZSWIM6 (zinc finger SWIM-type containing 6)
- PTPRD (protein tyrosine phosphatase receptor type D)
- VMP1 (vacuole membrane protein 1)
- NRG1 (neuregulin 1)
- LINGO2 (leucine rich repeat and Ig domain containing 2)
- EXT1 (exostosin glycosyltransferase 1)
- RNF213 (ring finger protein 213)
- LIMCH1 (LIM and calponin homology domains 1)
- HNRNPU (heterogeneous nuclear ribonucleoprotein U)
- YEATS2 (YEATS domain containing 2)
- PDE3A (phosphodiesterase 3A)
- SLC6A6 (solute carrier family 6 member 6)
- ARID5B (AT-rich interaction domain 5B)
- BPTF (bromodomain PHD finger transcription factor)
- AHR (aryl hydrocarbon receptor)
- EEF1A1 (eukaryotic translation elongation factor 1 alpha 1)
- MYCN (MYCN proto-oncogene, bHLH transcription factor)
- DPH6 (diphthamine biosynthesis 6)
- SPTBN1 (spectrin beta, non-erythrocytic 1)
- AKAP12 (A-kinase anchoring protein 12)
- CALD1 (caldesmon 1)
- CHD9 (chromodomain helicase DNA binding protein 9)
- PRKD1 (protein kinase D1)
- MEF2A (myocyte enhancer factor 2A)
- ZNF638 (zinc finger protein 638)
- MTUS1 (microtubule associated scaffold protein 1)
- VCL (vinculin)
- ANTXR1 (ANTXR cell adhesion molecule 1)
- HNRNPH1 (heterogeneous nuclear ribonucleoprotein H1)
- PHF3 (PHD finger protein 3)
- ERC1 (ELKS/RAB6-interacting/CAST family member 1)
- SYT1 (synaptotagmin 1)
- CTNNB1 (catenin beta 1)
- FAM13A (family with sequence similarity 13 member A)
- ZMIZ1 (zinc finger MIZ-type containing 1)
- MACF1 (microtubule actin crosslinking factor 1)
- INTS6 (integrator complex subunit 6)
- FER (FER tyrosine kinase)
- SMAD3 (SMAD family member 3)
- PLCB1 (phospholipase C beta 1)
- PRKRIP1 (PRKR interacting protein 1)
- NRIP1 (nuclear receptor interacting protein 1)
- NPAS2 (neuronal PAS domain protein 2)
- FAM107B (family with sequence similarity 107 member B)
- DDX17 (DEAD-box helicase 17)
- RUNX1 (RUNX family transcription factor 1)
- CDC42BPA (CDC42 binding protein kinase alpha)
- RAD51B (RAD51 paralog B)
- RABGAP1L (RAB GTPase activating protein 1 like)
- LRBA (LPS responsive beige-like anchor protein)
- ATM (ATM serine/threonine kinase)
- RALYL (RALY RNA binding protein like)
- ADGRB3 (adhesion G protein-coupled receptor B3)
- ANTXR2 (ANTXR cell adhesion molecule 2)
- SLC8A1 (solute carrier family 8 member A1)
- MKI67 (marker of proliferation Ki-67)
- PDGFRB (platelet derived growth factor receptor beta)
- GPC5 (glypican 5)
- ADARB1 (adenosine deaminase RNA specific B1)
- PBX1 (PBX homeobox 1)
- VEGFA (vascular endothelial growth factor A)
- TCF12 (transcription factor 12)
- KCNMA1 (potassium calcium-activated channel subfamily M alpha 1)
- BCAS3 (BCAS3 microtubule associated cell migration factor)
- MAML2 (mastermind like transcriptional coactivator 2)
- LARGE1 (LARGE xylosyl- and glucuronyltransferase 1)
- TMTC2 (transmembrane O-mannosyltransferase targeting cadherins 2)
- NALF1 (NALCN channel auxiliary factor 1)
- ASCC3 (activating signal cointegrator 1 complex subunit 3)
- MTREX (Mtr4 exosome RNA helicase)
- KDM4B (lysine demethylase 4B)
- UACA (uveal autoantigen with coiled-coil domains and ankyrin repeats)
- KLF7 (KLF transcription factor 7)
- GPATCH2L (G-patch domain containing 2 like)
- PCNX1 (pecanex 1)
- ZFC3H1 (zinc finger C3H1-type containing)
- TCF7L2 (transcription factor 7 like 2)
- DDX5 (DEAD-box helicase 5)
- PELI1 (pellino E3 ubiquitin protein ligase 1)
- EIF1 (eukaryotic translation initiation factor 1)
- SMYD3 (SET and MYND domain containing 3)
- TEAD1 (TEA domain transcription factor 1)
- FOXP1 (forkhead box P1)
- KDM5A (lysine demethylase 5A)

Decreased expression (100):
DDX1, GAPDH, VIM, HSP90AB1, PTMA, RPS6, HILPDA, RPLP1, WDR45B, PABPC1, GNAS, RBPJ, LPIN1, CANX, IGF2, RPL35A, RPS19, TMSB10, HSP90B1, HSPA5, FTL, NDRG1, ARID4B, RPL34, SCD,
PDIA3, KTN1, POTEF, TOP2A, DSTN, GLG1, RPS12, RPL12, RPL26, RPS16, SCG2, SPARC, RPL32, RAB6A, KMT2E, RPS24, RPLP0, LMAN1, PTK2, NUCKS1, NPEPPS, ASPH, TPT1, S100A9, TOMM20,
RPL23, GATAD2B, WSB1, PFN1, MAP1B, RPL37, RPS25, KDM2A, OGA, ERO1A, VDAC1, RPS14, KHDRBS1, USP3, RPS3, BCAT1, PRPF40A, P4HB, RAD21, ANXA2, PIK3C2A, UBC, TAF15, RPL13A, BMPR2,
RYBP, SERF2, RPL28, CNOT2, MAP3K2, REV3L, RPL31, HNRNPC, DACH2, B2M, USP34, RAB1A, TMEM123, RLF, CCND1, GOLGA4, BRAF, YBX1, CTDSPL2, ACBD3, COPA, KPNB1, KLHL24, WIPF2, RPL35
